Cell-essential genes in KP-4
Homo sapiens, BioGRID ORCS

To identify gene hits at an FDR < 0.05, ORCS estimated FDRs for the CERES Avana dataset using customized gold-standard positive and negative sets of genes. The custom positive set included genes essential in at least 90% of cell lines in both the CERES Avana dataset (PMID:29083409) and the 10 lines included in Bertomeu et al. (PMID:29038160). The custom negative set included genes essential in zero cell lines from one of the two datasets and in <=10% of the other dataset.

Cells: KP-4 (Cancer Cell Line)
Setup: Timecourse, 21 Days
Phenotype: cell proliferation
Library: Avana (CRISPRn, knockout, Cas9)
Format: Pool, negative selection
Genes scored: 17670
Analysis: CERES
Hit criterion: Score.2 (FDR) < 0.05
Study: Meyers RM (2017), PMID 29083409

Hits (2178):
TBC1D3C, POLR2L, PSMB3, EEF2, DBR1, PSMA6, WEE1, SNRPD1, KPNB1, POLR3A, PSMD14, PSMA3, EIF2S1, RAN, TXNL4A, SMU1, PSMD7, RPL37, RPL18, SF3A1, RNGTT, INTS11, LUC7L3, PRPF19, RUVBL1,
SS18L2, SNRNP200, RPL23, PHF5A, PPWD1, FAU, BUB3, ESPL1, RPS9, UTP4, CCT3, AIRIM, YARS1, RACK1, POLR1C, VPS25, MAK16, PSMA1, GINS2, CDC123, ANKLE2, PAFAH1B1, NARS1, RPS20, CHAF1B,
CDC16, SNRPB, KIF11, SNRPF, GUK1, TARS1, CDK7, SRSF2, RPS11, CDC45, SARS1, NCBP2, MASTL, DHX37, RPL12, SF1, ATP6V0C, SF3B3, LSM2, NIP7, COPA, CLNS1A, WDR43, FARSB, VCP,
MMS22L, RBM22, COPB1, DDX55, DPAGT1, ETF1, PUF60, AARS1, MED8, POLR2I, RPL9, TCP1, PCNA, DYNLRB1, URB1, POLR3H, POLR3B, EXOSC8, LYRM4, NEDD1, ALG11, INTS9, CDK1, MYC, RFC3,
CDC27, TBC1D3H, PSMB5, KARS1, SPC24, UBTF, SDE2, HNRNPK, TUBB, BUD31, SMC2, PSMB6, PLK1, QARS1, CTCF, HAUS1, NUF2, RPL11, DDB1, ZPR1, RPL4, PSMA4, CDC23, POLR1A, RPS29,
ANAPC11, POLR2E, PPP4C, RPS13, RPP21, ALDOA, WDR82, POLR3K, PRELID1, CENPN, NOP58, SEPHS2, DONSON, PDRG1, TOP2A, SNRPD2, ZMAT2, WDR18, DDX49, TRMT112, RFC2, PSMA2, PRC1, RPA1, TRRAP,
METTL16, PFDN2, POLR2A, EIF3CL, CCT4, ARL2, NEDD8, BRIX1, BUB1B, DTYMK, NOC3L, UTP15, LRR1, XPO1, XAB2, NELFB, AURKB, ECT2, PSMA5, PCBP2, WDR74, TSR1, MRPL21, NACA, POLR2D,
RPL10A, RUVBL2, NCAPG, RSL24D1, ERH, CIAO3, XRCC6, PSMB4, RPS16, EIF3A, INTS3, POLR2B, DDX54, ELP5, GTF2B, EIF3B, MAD2L2, MIS18A, SNW1, TRAPPC3, SF3A2, TOMM22, NOP56, SBDS, EIF1AD,
NOL10, SOD1, RRM2, SNRNP25, SRSF7, COPB2, DDX41, DTL, MARS2, COPS6, PELP1, U2AF2, POLD3, SPOUT1, TBCB, SRSF3, RACGAP1, HAUS5, MCM5, CHEK1, PSMD6, RSL1D1, SNRPC, HSPA9, ATP1A1,
THAP1, COPS5, ATP6V1B2, CDCA8, DNAJC17, SF3B4, SNRPE, UBE2M, RCC1, DDX56, CWC22, NHLRC2, NUDT21, CDIPT, CPSF4, RAD9A, CPSF1, PRPF8, GGPS1, NDC80, KIF23, PSMG4, SNAPC3, SEC13, ELP6,
CIAO1, RAE1, TIMM10, CHMP6, SNRPA1, U2AF1, SNAPC1, SLU7, TAMM41, RPLP2, RNPC3, EIF2B3, BRF2, OSGEP, MRPL33, POLR2J, CARS1, LONP1, RBM25, SYS1, DHX33, SLC39A7, RABGGTB, NAE1, ACTL6A,
RPL32, TONSL, BIRC5, PWP2, PRPF6, AFG2B, PSMC5, CSE1L, MRTO4, DHX8, SFPQ, SNAPC5, TRNT1, RRM1, DDX10, TAF6, UBL5, TRIAP1, NUP133, SRBD1, XRN2, ECD, PSMD4, THOC7, GSPT1,
RPL24, SAP30BP, RPS15A, ATP6V1F, POLE2, PCBP1, NMD3, PSMC3, RPL14, WDR12, POLR3F, PRPF31, MED30, MCM2, DYNC1H1, RPL5, SUPT6H, DUT, RPL8, TXN, RAD21, RABGGTA, RPL19, CRCP, PSMA7,
POLD1, DHPS, RPS24, SRP54, HNRNPH1, RBM8A, PDCD2, CDC5L, PSMD13, RPS25, ATP6V0B, CLP1, CDK9, RPAP1, CENPK, RRP12, SCAP, RPL7, KIF18A, TUT1, EIF4A1, MDN1, YARS2, TRAPPC1, PKM,
LSM3, PSMD3, WBP11, SAE1, POLE, FBL, TUBGCP5, HARS1, GTF2A2, CKAP5, MCM7, CDC20, SUPV3L1, CDC7, LTO1, CDAN1, SF3B2, CAPZB, ATP6V1A, RPL27, MFAP1, GTPBP4, COPS3, TUBG1, NOP10,
UBE2I, UBA3, SEH1L, MNAT1, MTREX, BYSL, SMARCB1, SF3B5, IARS1, TAF1C, ATP2A2, HYOU1, NUP93, LSM8, CHAF1A, URI1, BUD23, GEMIN5, GINS1, CENPW, MED4, ACTR6, DYNC1I2, IPO7, PDCD11,
CFAP298, SNU13, PRMT5, HARS2, GPN1, MTPAP, RPS17, LSM6, PKMYT1, ISY1, RBBP5, EXOSC4, METTL14, RPL3, SMG1, SSRP1, SSU72, PTCD3, PHB1, DMAP1, PRKRA, NFS1, MIS18BP1, FCF1, YRDC,
RPS6, UBE2N, RPLP0, PRIM1, PRPF38B, CCT2, HEATR1, YJU2, IMP4, INCENP, UBA2, ARMC7, NUP43, SRP14, CSNK2B, CRNKL1, CPSF2, SPC25, ZBTB11, PAXBP1, GPN2, POLR2G, ZMAT5, SBNO1, DCTN6,
HINFP, ATP6V1G1, TARS2, RBM39, RFT1, GTF2E1, TUBGCP2, PCID2, BMS1, PFDN6, EARS2, MRPL43, PGS1, SF3B1, SMC3, RRS1, PFN1, MRPL10, NOL9, CYCS, SARS2, RPS28, PRPF38A, MRPS11, HDAC3,
MAT2A, MARS1, USP36, ELL, RTCB, TBL3, EXOSC10, ISCU, PRMT1, SUPT5H, ZNHIT2, PMF1, EFTUD2, POP5, POLR2K, PAK1IP1, H3C15, EMC1, DAD1, WDR77, MED11, SMC4, NOL6, KRR1, YKT6,
DHX15, CHMP2A, GINS4, RPS27A, RPS19, WDR5, MTOR, MVK, AURKA, TINF2, SEC61A1, EIF5, HIRA, POLR1E, MTBP, EPRS1, SNRPG, CNOT3, NCAPD3, ANAPC4, RPE, POLR1B, HSPE1, TRAIP, SACM1L,
PPP1R10, KRI1, GPN3, EIF4A3, DDX42, FDXR, ALG2, CSTF1, SNRNP35, NUP205, CHERP, PPP1R8, RPS8, TPX2, RBM19, TTI1, CHCHD4, ILF3, TIMELESS, DPH3, SHQ1, GRPEL1, HNRNPC, SRSF1, FEN1,
RPL18A, PRELID3B, RPL31, MRPS6, GNB1L, ORC6, IPO13, PABPC1, RNMT, COPG1, CLTC, MCM4, KIN, SREBF1, PES1, CHMP4B, COPE, EIF3E, NOB1, MRPL15, TOP3A, POLR2H, PPP2CA, NOP9, DCTN5,
RAD51, CMTR1, ROMO1, NRDE2, PMPCB, CDT1, EIF4E, SENP6, ABCE1, ALG14, NUP62, TANGO6, TBCA, EIF3G, RPS3, NIFK, VARS1, RFC5, TARDBP, NOP16, ARIH1, TXNRD1, XPO5, ESF1, GMPS,
CRLS1, PGD, RPL17, IPO11, SNRNP27, MRPS21, ACTR1A, HMGCS1, NUTF2, DNAJC11, WDR55, RARS2, MRPL38, VIRMA, SNAPC2, RPL7A, ILF2, ZNF830, RPP30, IMP3, NPLOC4, GARS1, PCF11, NMT1, RPAIN,
GEMIN6, NFYC, DNAAF10, URM1, UQCRC2, RPF2, SRRM1, BOP1, PAM16, TPRKB, RMP64, RPS14, MRPS23, TMA16, VMP1, ELP1, EIF3D, GFM1, NCBP1, NUS1, CEBPZ, RBM14, PSMB2, TOPBP1, BORA,
EIF3M, WARS1, SYMPK, RRN3, PLK4, NAA50, TNPO3, EMC3, SF3A3, UBE2L3, AARS2, ADSL, HAUS4, PIK3C3, ELP3, MRPL39, PSMC6, LSM7, MMS19, RPL23A, KDM8, CCT8, H2BC11, DARS1, NSA2,
NAT10, AHCTF1, PPA1, KAT8, MRPL28, PET117, INTS1, NDUFS5, CENATAC, UTP20, IK, TICRR, TMED7, LETM1, FNTB, ARCN1, TUBGCP4, ALG1, GRWD1, DDX23, AFG3L2, RNPS1, AQR, ELOB, RTF2,
NSMCE3, EMC7, SNRNP70, NCAPG2, CDC6, NUP85, IARS2, RBM17, MTG2, CHMP3, DNAJA3, EFL1, HSPD1, USP5, CINP, EIF3I, KRAS, EXOSC5, DDX47, ATP5F1E, INTS5, MRPL4, NAA15, CPSF3, MRPL49,
PSMG2, GTF3A, EXOSC6, RPS12, POLR2C, PMPCA, CCND1, SAP18, EIF5A, RPL27A, SRSF11, ACTR2, DHDDS, COPS4, WDR3, TTC27, CTU2, ELP2, MRPL45, ZCRB1, EXOSC2, SASS6, MRPS16, RPS5, UPF2,
EIF2B2, ANAPC2, POLA2, NLE1, NVL, NOC4L, YEATS2, STX5, NCAPH2, NSF, DCTN2, RPL37A, UFD1, TAF5, SMG6, EIF2B1, POLR1H, SNRPD3, CIAO2B, MRPS12, GPS1, NOP14, ATP5F1B, ANAPC5, TPI1,
NSUN4, RPL36, TTF2, XRCC2, SRP72, TOMM40, TRAPPC4, COPS8, COA7, NOP2, GNL2, RPP40, AK6, SRCAP, RPTOR, INTS4, CCT5, SGO1, VARS2, POLR2F, MRPL57, ESS2, HSPA5, TSEN2, RPL13,
YEATS4, COPZ1, ATR, RPP14, SCFD1, CDC37, MPHOSPH10, UQCRH, RPL35, TTI2, MED17, DNM2, RBBP8, DSN1, CTNNBL1, CACTIN, LSG1, CDC73, SCD, PTPA, PRORP, OIP5, KANSL3, EP400, CCNA2,
RAC1, XRCC5, RPL38, TLN1, XRCC3, NUBP1, ZNG1B, LARS1, RPS18, CTDP1, UPF1, LRPPRC, DDOST, PRPF3, SLC25A26, MRPL18, SMG5, H2BC13, DDX18, SLC7A6OS, HNRNPM, LARS2, YJU2B, PSMC4, AQP7,
CDC40, KTI12, GTF2H4, EIF6, FARSA, PI4KA, SART3, PELO, SRFBP1, DOHH, MRPL12, EIF4G1, MIPEP, MRPL55, PTPMT1, MSTO1, CENPH, GAPDH, RAD51D, SON, ST20-MTHFS, CIAPIN1, CYC1, MRPL20, ANKRD20A2P,
DAP3, USPL1, WDHD1, RPN1, TRAPPC11, ATP5F1D, TWNK, EWSR1, SNUPN, TPT1, PPAN, MRPS25, PPP6C, THAP11, EEF1G, TOE1, UQCRB, LENG8, RFC4, NDUFAB1, RBBP6, COX7C, CUL1, POLRMT, RPA2,
PSMD2, TFB2M, TAF7, RBM28, ARFRP1, NUP214, TFIP11, MRPS14, SNRNP40, RPL34, RAD17, DNM1L, PABPN1, ZNHIT3, RANGAP1, ATP6V1E1, ZC3H8, NUP160, CNIH4, UQCRFS1, WDR75, EBNA1BP2, RPA3, DDX21, TRAPPC8,
NSMCE1, TBCC, FBXO5, COX6C, NUP88, PRPF4, SETD1A, GTF2E2, BRD4, EIF3F, SKIC8, EMC4, PHB2, ACTR10, DDX24, SYF2, PPP2R1A, CFAP20, UROD, MRPS34, DDX27, ANAPC1, TIMM13, PPA2, PWP1,
PNPT1, MRM2, KRABD5, PFDN1, RPAP2, ERCC2, UBE2D3, NXF1, FARS2, RPF1, PLRG1, MED6, RPL26, NDOR1, METTL3, VPS13D, PSMD11, CDC42, CUL2, CENPA, PSMG1, GMPPB, THG1L, NUP98, EEF1A1,
EXOSC3, NR2C2AP, COPS2, PDAP1, JAZF1, POLR1F, ZNF574, PYROXD1, UBR4, CCNH, RTRAF, EXOSC7, NAA35, MRPL16, TFAM, UTP3, MRPL53, GFER, NOP53, NUCLEOLIN, SUGP1, NRF1, TBCD, MED18, ENO1,
RPS23, NDUFB6, HEMK2, PLA2G10, IPO9, RRP1, ANAPC13, NAPA, ABCF1, HAUS6, MRPS5, TIMM44, TMEM258, HNRNPU, NDUFA11, CDCA5, RMI1, VMA22, SNF8, MRE11, MBTPS1, BRCA2, RPL6, PPIL4, NDUFA8,
RIOK1, SLC25A3, MOCS3, VPS28, PSMD1, AGAP6, TIMM9, TSG101, MRPL14, GRSF1, STX18, ATF4, MED22, MRPL35, U2SURP, SRP68, CCNK, ORC4, TSLIG3B, THOC5, MRPL17, GINS3, TRAPPC5, TTC4, MAD2L1,
NHP2, WDR7, UQCRC1, BANF1, E4F1, TUBA1C, PSMC2, DDX11, FIP1L1, HYPK, CMPK1, METTL17, FASTKD5, TAF8, PRPF40A, INTS8, PTCD1, COG3, SART1, IFITM2, SEPSECS, IMPDH2, EIF2B5, PPP1R11, POLG,
HJURP, BANP, VRK1, GTF2H1, CCAR1, PAF1, NRBP1, RCL1, PNKP, MICOS10, RRP15, TSEN54, NUBP2, AHCYL1, VPS51, DENR, POP1, TICAM2, ATRIP, NCAPH, UTP18, MCM6, ITGAV, NDUFA6, RPS3A,
TPR, RTTN, OSTC, SUPT16H, TUBGCP3, ATP5F1C, CTPS1, ELMO2, NDUFS1, RPRD1B, AAMP, AHCY, DOLK, ORC3, SKP1, TTK, SDAD1, RPUSD4, POLR3C, GTF3C6, OXSM, DIS3, SSBP1, PGAM1, AFG2A,
KNL1, HNRNPL, RNF8, PSMB7, ZBTB35, GBF1, CHORDC1, PPP1R2, ELAC2, RPS2, BDP1, NOTCH2NLA, LSM11, SPRTN, DNAJC9, SMN2, HAUS3, MCM3AP, BCS1L, MEPCE, ATP6V1C1, FMC1-LUC7L2, OR4F4, MRPL23, SEC61G,
ANKRD49, MAU2, BAP1, EEF2KMT, ZNF207, COX17, DDX51, PSMD12, MED26, BRF1, CHCHD1, PTPN23, RIOK2, ATP5ME, MRPS7, GEMIN4, TCOF1, QRSL1, GTF3C5, TAF10, NUP107, EEFSEC, MRPS18B, H2BC4, ZNF676,
SDHC, INTS7, RPL7L1, RBMXL1, PSMG3, POLR3E, HSCB, USP39, GPX4, KIF20A, WNK1, IFITM3, CCDC86, ACO2, MIS12, NUDC, NAA20, PMVK, KAT5, SNAPC4, SDHD, NOLC1, BCAS2, RPSA, EIF2B4,
RBM48, GLRX5, SNIP1, SURF6, USP8, DNAJC8, RBBP4, STIL, MRPS26, SPCS2, EIF3H, NDUFAF3, RPLP1, TEX10, PHAX, MRPS10, MECR, MRPS24, DICER1, PPIL2, TTC1, POLR3D, TOMM20, HSPA14, FXN,
MFN2, DPH6, UBA52, BRAT1, VPS18, TELO2, RRP7A, YBX1, LTV1, MRPL36, PTDSS1, MRPL32, DDX5, TSPYL5, THOC3, CEP131, SKA3, RARS1, INTS6, H2AX, MTG1, MRPL27, ERCC3, SDHAF2, ATP6V1D,
MRPS22, WDR83, RBM42, THOC1, POU5F1B, TOP1, NDUFB4, COX5A, CCT6A, SGF29, RPS15, GPI, PREB, FAM86B1, MRPS31, DARS2, CTR9, SLC35B1, FOXD4, FTSJ3, GGTLC2, CFL1, CHMP5, WDR33, WDR46,
LSM5, OTOP1, PAICS, SMNDC1, LSM10, H2BC6, ORC1, CDK2, NELFCD, UTP11, DCTN3, IDH3A, PSMC1, GNL3, TRMT5, ALYREF, PPIL1, MRPL2, MRPL46, PPIE, POLD2, INS, DR1, GALP, NUP54,
RCC1L, DPH1, NFYB, HMGB1, HAMP, SNRPB2, WDR70, ZNF492, PRDM10, METTL1, RPS27, MRPS35, DCPS, PTK2, RPL15, TGS1, RGPD6, COASY, MCMBP, LSM4, ATP5PO, NAA25, RPL28, METAP2, ZNF253,
MCM3, H2BC14, EIF4B, KRTAP5-7, NOL12, GJA3, COX15, DHX16, VPS41, GABPB1, ZNF816-ZNF321P, POP4, SMC6, PALB2, PITRM1, SRP9, RPN2, SPDL1, H2AC20, PTBP1, NDUFB10, MYBBP1A, PPARGC1B, NDUFB3, DDX59,
LCE1C, CSTF3, DDX1, PHF12, FNBP4, GOSR2, MVD, TRA2B, CDK11A, UNC45A, TXNL4B, CWF19L2, ANLN, DPH2, GEMIN7, ACTR8, POLG2, EXOC3, MRPL41, NDUFS3, NOL8, MRPS9, BARD1, NELFA, SRSF10,
NUP155, HAUS8, ISCA2, MRPS28, METAP1, SOD2, NUP153, ZC3H18, MRPL37, CNOT1, VHL, AASDHPPT, SERBP1, BUB1, ARMC5, MRPL50, RUMY2, URB2, EEF1B2, EIF4G2, NOC2L, ATP5F1A, SEM1, SDHB, FNTA,
COX5B, GFM2, KCMF1, NBPF3, SIVA1, POLR1G, POP7, PRRC2A, MRPL13, NOL7, KLC2, SNRPA, UTP25, KRTAP4-2, MRPL30, CWC25, ORC5, MRPL34, VMA12, DHX9, MRPS27, DYNLL1, SIN3A, MRPL40, NOL11,
MYH9, GTF2F2, VEZT, NDUFB8, HMGCR, CCDC174, CENPT, SPATA31G1, UBAP1, TKT, FAM25G, DCTN4, NDUFA2, DDX20, TRIT1, OPA1, POTEG, NPAT, SLC9B1, HMGN2, CARS2, WDR73, BCLAF1, GSTT2B, RPS7,
ACSL3, GTPBP10, PSTK, MRPL3, ADAT2, SPTLC1, RPS19BP1, H3C13, FLII, HSD17B12, NDUFS2, NDUFB9, DDX6, NDUFB7, ICE2, PYM1, SFSWAP, SF3B6, TERF2, DCLRE1B, TEDC1, GTF2H3, MED20, TSFM, COA6,
MED9, RPUSD3, ATP5MF, TRUB2, DDX52, ANAPC15, PPRC1, H2AZ1, COQ7, KANSL1, DDX39B, MTERF4, ATL2, TNNT2, PPY, CCDC59, PPP1R12A, GOLGA6L1, GLE1, NDC1, REV3L, BRCA1, TIMM23, NDUFAF7, PPP1R15B,
AATF, STARD7, MRGBP, RANBP2, TRNAU1AP, SKP2, NAF1, SNRNP48, PRKRIP1, NUCB1, OR4A47, RPL36AL, GATB, SPCS3, PSMB1, RBAK-RBAKDN, C1QBP, ZNF407, KRT10, ATPAF2, UTP23, LINC03124, ARPC4, ATP5MG, YBEY,
NUP58, TRMT6, NDUFAF8, SAMM50, NUDCD3, PAXIP1, NFATC2IP, COX10, NPM1, RAD51C, ISG20L2, TMX2, NOM1, CHMP1A, GTF2A1, BCAR1, C9orf78, HSPE1-MOB4, ZNHIT6, MTRNR2L8, STAT5A, NDUFAF1, NKAPD1, MYO1H, ZNF468,
TAF1B, GRB2, LCMT1, TMSB10, CCT7, ADAT3, COX19, SSB, C19orf53, KNTC1, TADA3, SUMO2, SULT1E1, ACIN1, 729574, RNF40, GMNN, PNN, DRG1, MRPL58, DHX36, RTEL1, SMARCE1, TAF1A, ALG1L1P,
KANSL2, CYP2A13, BPTF, TUBE1, ASH2L, CLASRP, CACNB3, DNLZ, MRPL51, GTF3C1, SRRT, TSEN34, MRPS18A, DDX28, STRIP1, FOSL1, PCYT1A, PPP1R7, TUBD1, LENG1, WDR4, CCNB1, ZNG1C, ZCCHC9, GTF2H2C,
TRMT10C, NDUFAF5, FDPS, INTS14, NPIPA1, THAP12, PIK3R4, CENPC, SCAF4, MED7, INO80, MAX, TIMM29, SRP19, MED29, CHD4, TMED2, USP37, CPOX, COQ4, ZNHIT1, BTF3, NDUFS8, ARGLU1, TUBGCP6,
NRBF2, GCN1, TUBB8, MRPL54, FURIN, PSME1, AP2M1, NCAPD2, TRPM7, NUDT4, EXOC5, EIF2S2, PDPK1, EXOSC9, C3orf38, GADD45GIP1, ACTR1B, ATP5PB, HCRTR1, MRM3, MRPS2, TFB1M, LIN54, ELOC, DDX46,
TIPIN, RPL29, RNF168, PARN, UBE2C, RIF1, COX11, RPS21, OR1D2, MRPL47, GAK, GTF3C4, CRIPTO, ZNF559, TAF2, UGT2B11, YY1, INO80B, NUBPL, GOLGA8K, SPDYE2, SP3, CRKL, MTRNR2L1, NARS2,
INTS2, NUP35, RPL30, CEP55, ICE1, GOLGA6B, RPAP3, RRP9, FAF2, ZNG1E, PFDN5, CD2BP2, MEPE, GOLGA6L6, CNTNAP3B, KDM2A, DPY19L2, FRG2, PARS2, MED28, PDCD7, VPS72, DIMT1, NSMCE2, IFNLR1,
TBCE, SMARCA5, NUP50, KIF14, SUPT4H1, PEX1, COG2, ATP6V1H, HLA-C, NELFE, THOC6, CCP110, MTERF3, CHTF8, SEC63, LIG3, ZBTB17, USP7, SKA1, WBP1, OR11H1, MRPS18C, TBC1D3B, CADM4, SARNP,
CBX1, DNAJA1, NGRN, MCAT, LEO1, PXN, AP2S1, IYD, XRN1, MRPL1, TP53RK, HUS1, ZWINT, DDX19A, ZRANB2, RNF20, SET, STRAP, TUBA1B, MRPS17, TRIM49C, SRSF6, YAE1, FAM133B, DNTTIP2,
USF2, MDC1, SRPRB, CFLAR, EXOC1, COXFA4, CXXC1, CPNE7, HGS, LRRC37B, RPL41, WDR24, SSBP3, OR5K2, ZC3H11A, TWF1, COQ6, MED10, CHMP7, NPIPA5, EIF4EBP1, UQCC2, H2AC4, ARGFX, SPRING1,
SPG21, ATP5PF, GLMN, SRD5A3, SPDYE1, UQCC1, TIMCC, SCO1, RIC1, MLST8, LIN52, EIF3J, ZNF335, SLC25A25, PPIH, CENPE, SRPRA, EGLN2, SLC35G6, FOXD4L6, TEDC2, RFFL, ZFP69B, LRRC37A3, SLC7A5,
ZSCAN20, LST1, H2BC15, PRPF39, YPEL1, NSL1, NPIPB5, CNOT9, RPIA, CPD, PSD4, NDUFA10, RPP38, LSM12, GOLGA8N, ANKS6, TEFM, ARPC3, C1D, ACOT12, CFDP1, HNRNPR, TRIM37, CAND1, DIAPH3,
ZNF284, ANAPC10, KLHL11, BET1, NOPCHAP1, TAF4, PEX6, MPP3, CNN2, GET3, STRN, LIMS1, OR2T3, PPAT, KMT2B, COQ2, CPSF6, WRAP53, OR4S1, LYZL4, NDUFB2, PPIA, DIS3L, PEX26, KAT14,
RHOQ, FAM32A, UBR5, KRTAP15-1, NUFIP1, GPHRA, RTF1, MED21, SPATA31A6, SETDB1, MAGOH, AKIRIN2, NDUFC2, TUBA3D, MYBL2, PSMD8, VPS37C, SFR1, STIMATE-MUSTN1, COL17A1, CAP1, ZNF763, PLGLB2, PTPN11, UTP6,
MEIOC, NAPG, TERF1, CHD8, ENSA, WDR48, BCL9, PDCD5, ZNF236, CEP192, GOLGA6A, CFD, PC, NDUFS7, TRMT61A, SIGLEC14, UBXN4, SINHCAF, CTU1, RBIS, LIG1, SRF, ETFB, EXOC7, MRPL48,
MRPL24, UMPS, EPN3, OVOL2, KMT5A, PDE4DIP, BHMT2, SLC16A5, GAR1, BTF3L4, FDX2, FAM219A, TM7SF2, FOXRED1, PDCD6IP, CSNK1A1, TAF1D, IBA57, MAP2K7, UFM1, DHRS7B, CUL7, KRTAP19-8, GNPNAT1, RPL17-C18orf32,
GSDMA, SMC5, KRTAP19-3, NFYA, SETD2, OR4F21, DEPDC1, CEP135, PDS5A, ARL4D, EXOC4, GTF3C2, PAGR1, UQCRQ, MRPL19, PRP4K, RNF5, KCNE2, SUGT1, PPM1E, SEC16A, STON1-GTF2A1L, ZNF317, KRTAP9-4, ATP2C1,
MRPL9, LAMTOR2, GOLGA6L10, IGSF3, KIF22, EIF1, NSRP1, CEP152, MSL1, SRRM2, ATAD5, SMARCA4, NBEAL1, DBF4, WDR1, OLFML3, TEX101, SPAG5, NCKAP1, HAX1, MTRFR, OR1E2, PALM2AKAP2, HNRNPA2B1, E2F6,
KBTBD4, REV1, DDX19B, TCERG1, ACLY, RNF14, H3-3A, DPPA5, MTCH2, COX6A1, OR4N2, WAC, PPP1CB, FSAF1, TTC14, COX18, ARF4, ERAL1, SYT5, ELP4, ZNF506, SLC1A5, ZNF442, NDE1, FGF10,
NOS1AP, LSP1, IFNA21, TVP23C, ARHGEF7, GATC, CMKLR1, CCDC9, ATP1B3, PPME1, CHP1, ELOA3BP, RSRC2, NDUFB5, FOXL2, FMO1, PHF23, VPS54, TUBB3, CPAP, CUL3, RNF4, VPS33A, KRTAP10-9, TIMM22,
RGP1, DDA1, FBXW12, CDKL2, DPPA2, CEPT1, CLDND1, DET1, MOG, PNISR, KRT17, TXN2, ESRRA, SLC6A6, DPY30, WSCD2, MST1, RAD50, H2AC12, TMEM132A, CENPL, DROSHA, SHLD1, HOXD13, UBQLN4,
GABPA, PRODH, AARD, RBM15, OR4C46, PPP2R3C, YTHDF2, LIPT1, GLRX3, SMAGP, SGPP1, EDAR, CCDC78, IL12RB2, EIF5B, ANKRD36, OR4C6, OGDH, NPEPPS, E2F3, DMAC1, DSCR4, SEC61B, ZFR, OR4D9,
WDR83OS, NDUFAF4, SPATA31A7, UBA5, UBIAD1, PF4, AAAS, PIGS, DNMT1, TREML2, MIOS, SEC62, OR8A1, GTPBP8, ITGB7, MIMS1, OR4K1, UBA6, OR4K13, NPHS1, WARS2, BRIP1, AGAP5, TBP, TOMM70,
GTF2H2, DPPA3, OR1J1, EMC6, TUBA1A, EMC2, TAF13, NXT1, GET1, ZFC3H1, COQ5, CRYAB, BUD13, SEPHS1, COA3, TIMMDC1, MTRF1L, TNFAIP2, RAD1, TFRC, CHCHD3, OR8D1, IFT70A, H2BC3, PRAMEF17,
OR7A17, CYB5R4, C12orf56, ASF1B, ZNF658, DCTN1, ALX3, NCOA4, RBM5, CDK12, TAF3, ARID3A, PPP1CA, DRAP1, INTS15, ZNF33B, SMR3B, ATP2B1, PIGO, MANF, IHO1, NEUROG3, SKAP1, CCDC144A, AMER2,
LINC02875, NOA1, SDC1, ABCB10, STXBP1, MCRS1, SCRT1, KMT2D, KCTD10, OR7A10, FASTKD4, GPATCH1, WWTR1, DPH5, H3C1, KATNB1, WDR54, REXO2, GTF3C3, BRD2, MGAT1, CRIPT, PPL, NUMBL, SLC4A5,
PGLS, RHEB, DPF2
